Gene set: tobramycin-4081
Species: Homo sapiens
Database: Harmonizome dataset CMAP Signatures of Differentially Expressed Genes for Small Molecules
Set type: small molecule perturbation
Association: gene-small molecule associations by differential expression of gene following small molecule perturbation
Measurement: gene expression by microarray

Increased expression (100):
ABCG1, ACADS, ACAN, ACKR5, ADCK2, ADCY10, ANGPT1, APOBEC3G, ASPSCR1, ATP6V0A2, B4GALT1, B9D1, C3, CA14, CACNB1, CCDC121, CD1E, CDH15, CLBA1, CLCN4, CNTN1, COL16A1, CRYBG2, CT62, CYP3A7,
CYTH3, DBNDD1, DCAF11, DDX11, DGCR8, DMPK, DNAJB12, DNMT3A, DTNA, DYNC1LI2, EDIL3, EPHB3, EPS8L1, ESRRG, F13A1, F13B, FANCC, FUBP1, GCNT1, GDPD3, GIMAP5, GLB1L, GUCY2D, HAAO, HOXC11,
IDI2-AS1, IL1RN, IL32, KCNAB1, KIR3DX1, L3MBTL1, LIG3, LRRFIP1, MAN1A2, MAPK11, MIOS, NF1, NTRK3, ODAD2, PAQR5, PBX2, PCDHGA1, PDE2A, PDLIM5, PLA2G6, PRDM1, PTPRN2, RAB6B, RGS4, RHEB,
RIF1, RIMS3, RNF32, RNGTT, S100A12, SARM1, SCAPER, SCARB1, SERPINA1, SPPL2B, SUGP1, SULT2B1, SWAP70, TBX1, TBX2, TBXA2R, TNFRSF25, TNIK, TNS1, TSPAN8, USP5, UST, ZMIZ2, ZNF287, ZNF821

Decreased expression (95):
- ADAM2 (ADAM metallopeptidase domain 2)
- ALB (albumin)
- ALG12 (ALG12 alpha-1,6-mannosyltransferase)
- ANP32A-IT1 (ANP32A intronic transcript 1)
- ANXA10 (annexin A10)
- ARR3 (arrestin 3)
- BDKRB1 (bradykinin receptor B1)
- BMP10 (bone morphogenetic protein 10)
- BTF3P11 (basic transcription factor 3 pseudogene 11)
- C1orf21 (chromosome 1 open reading frame 21)
- CARD8 (caspase recruitment domain family member 8)
- CASP5 (caspase 5)
- CCDC198 (coiled-coil domain containing 198)
- CCDC85C (coiled-coil domain containing 85C)
- CD68 (CD68 molecule)
- CD79B (CD79b molecule)
- CDON (cell adhesion associated, oncogene regulated)
- CHRNB1 (cholinergic receptor nicotinic beta 1 subunit)
- CLN6 (CLN6 transmembrane ER protein)
- CNGB3 (cyclic nucleotide gated channel subunit beta 3)
- COX6A2 (cytochrome c oxidase subunit 6A2)
- CPNE7 (copine 7)
- CPPED1 (calcineurin like phosphoesterase domain containing 1)
- CRMP1 (collapsin response mediator protein 1)
- CYBRD1 (cytochrome b reductase 1)
- CYP39A1 (cytochrome P450 family 39 subfamily A member 1)
- DAGLA (diacylglycerol lipase alpha)
- DNAJB5 (DnaJ heat shock protein family (Hsp40) member B5)
- DPYS (dihydropyrimidinase)
- DSPP (dentin sialophosphoprotein)
- FKBP5 (FKBP prolyl isomerase 5)
- FLJ21369
- GPRIN2 (G protein regulated inducer of neurite outgrowth 2)
- H2AJ (H2A.J histone)
- H3C1 (H3 clustered histone 1)
- HNRNPA3P1 (heterogeneous nuclear ribonucleoprotein A3 pseudogene 1)
- HOXB9 (homeobox B9)
- IBA57 (iron-sulfur cluster assembly factor IBA57)
- IFT140 (intraflagellar transport 140)
- IFT54 (intraflagellar transport 54)
- INO80D (INO80 complex subunit D)
- IQSEC2 (IQ motif and Sec7 domain ArfGEF 2)
- IRF2BP1 (interferon regulatory factor 2 binding protein 1)
- KDM8 (lysine demethylase 8 (putative))
- KIF13B (kinesin family member 13B)
- KLHL28 (kelch like family member 28)
- KLHL36 (kelch like family member 36)
- KRT31 (keratin 31)
- KRT86 (keratin 86)
- LHPP (phospholysine phosphohistidine inorganic pyrophosphate phosphatase)
- LPAR4 (lysophosphatidic acid receptor 4)
- LY6D (lymphocyte antigen 6 family member D)
- MAGEF1 (MAGE family member F1)
- MBL1P (mannose binding lectin 1, pseudogene)
- MGP (matrix Gla protein)
- MTSS2 (MTSS I-BAR domain containing 2)
- MYO1D (myosin ID)
- NAG18
- NLGN1 (neuroligin 1)
- NPVF (neuropeptide VF precursor)
- NTSR1 (neurotensin receptor 1)
- NXPH4 (neurexophilin 4)
- OR2F1 (olfactory receptor family 2 subfamily F member 1)
- OSBP2 (oxysterol binding protein 2)
- PACS1 (phosphofurin acidic cluster sorting protein 1)
- PCDH12 (protocadherin 12)
- PCDHA5 (protocadherin alpha 5)
- PDE6C (phosphodiesterase 6C)
- PDK4 (pyruvate dehydrogenase kinase 4)
- PKD1L1-AS1 (PKD1L1 antisense RNA 1)
- PRR4 (proline rich 4)
- RAPSN (receptor associated protein of the synapse)
- REM1 (RRAD and GEM like GTPase 1)
- ROBO3 (roundabout guidance receptor 3)
- RUSC2 (RUN and SH3 domain containing 2)
- SAMD9 (sterile alpha motif domain containing 9)
- SCARA3 (scavenger receptor class A member 3)
- SCG2 (secretogranin II)
- SEMA4D (semaphorin 4D)
- SLC16A6 (solute carrier family 16 member 6)
- SLC9A2 (solute carrier family 9 member A2)
- SMR3A (submaxillary gland androgen regulated protein 3A)
- STEAP4 (STEAP4 metalloreductase)
- TCEAL2 (transcription elongation factor A like 2)
- THSD4 (thrombospondin type 1 domain containing 4)
- TIGD6 (tigger transposable element derived 6)
- TMEM212 (transmembrane protein 212)
- TNFSF12 (TNF superfamily member 12)
- TRMT2A (tRNA methyltransferase 2A)
- TUBA3C (tubulin alpha 3c)
- ZNF140 (zinc finger protein 140)
- ZNF415 (zinc finger protein 415)
- ZNF528 (zinc finger protein 528)
- ZNF549 (zinc finger protein 549)
- ZSCAN2 (zinc finger and SCAN domain containing 2)
